Organism: Homo sapiens
Source: Enrichr library LINCS L1000 Chem Pert
Set type: genes differentially expressed after treatment with a drug or compound
Resource: https://clue.io/

Up-regulated or higher (16):
AJAP1, AP3S2, APOF, ASGR1, BBS4, C5, CAPZA2, CDK1, COPS8, ERAP1, ETHE1, GNA11, HEMK1, PSMA7, PTMA, TM9SF3

Down-regulated or lower (34):
- GP2 (glycoprotein 2)
- KCNMA1 (potassium calcium-activated channel subfamily M alpha 1)
- ITGB4 (integrin subunit beta 4)
- CASP6 (caspase 6)
- CDC14B (cell division cycle 14B)
- FKBP4 (FKBP prolyl isomerase 4)
- MRM1 (mitochondrial rRNA methyltransferase 1)
- BTD (biotinidase)
- SH3BP5 (SH3 domain binding protein 5)
- AFF1 (ALF transcription elongation factor 1)
- CPNE3 (copine 3)
- PRDX3 (peroxiredoxin 3)
- DTNB (dystrobrevin beta)
- ADRA2A (adrenoceptor alpha 2A)
- CMPK1 (cytidine/uridine monophosphate kinase 1)
- LMX1B (LIM homeobox transcription factor 1 beta)
- HTR5A (5-hydroxytryptamine receptor 5A)
- HNRNPH2 (heterogeneous nuclear ribonucleoprotein H2)
- ENPP1 (ectonucleotide pyrophosphatase/phosphodiesterase 1)
- CARMIL1 (capping protein regulator and myosin 1 linker 1)
- PRAF2 (PRA1 domain family member 2)
- MTCL2 (microtubule crosslinking factor 2)
- CA4 (carbonic anhydrase 4)
- CTNND1 (catenin delta 1)
- STMN1 (stathmin 1)
- BAIAP2 (BAR/IMD domain containing adaptor protein 2)
- GRB10 (growth factor receptor bound protein 10)
- LLPH (LLP homolog, long-term synaptic facilitation factor)
- SLC5A6 (solute carrier family 5 member 6)
- HDAC6 (histone deacetylase 6)
- ZNF329 (zinc finger protein 329)
- C2 (complement C2)
- KDM4C (lysine demethylase 4C)
- FAM149B1 (family with sequence similarity 149 member B1)

Gene list: CPC004 HEPG2 6H-simvastatin-10.0
